# BRD-K07615667

Organism: Homo sapiens
Source: Harmonizome dataset LINCS L1000 CMAP Chemical Perturbation Consensus Signatures
Set type: small molecule perturbation
Association: gene-small molecule associations by differential expression of gene following small molecule perturbation
Measurement: gene expression by L1000 assay

Increased expression (216):
MATCAP2, LRRFIP2, NKAPD1, ZDHHC8BP, GNPTAB, HGD, CDK5RAP1, PPARD, RALGAPB, MSR1, PRR5L, IFI44, ZNF248, ZNF14, CWH43, BOLA1, MN1, RPGRIP1L, MAB21L2, ZNF506, TCAF1, PHOX2B, CDS1, PKNOX2, SULF1,
PEX11A, MYD88, RAMP1, SEPHS2, ZNF484, RNFT2, SSPN, SRPK2, MYT1, EXPH5, UNC5C, ZNF266, GNMT, CD9, RNF19A, NCAM1, BBS4, HOXC6, XAF1, TMOD1, SH2D1A, ZCCHC2, ZNF654, ARL6IP1, IL2RG,
TKTL1, NEK7, ST6GALNAC5, RHOT1, INTS8, TAX1BP1, DMD, OAS1, CCZ1B, COX11, SULT1A1, OSR2, SLC16A10, COG5, CDH17, PRR11, EDNRA, MTUS1, SYBU, CADM1, PDE10A, RLIG1, MICALL2, FDFT1, DNTT,
RLN1, LDLRAD4, ALOX5, POLR2J4, RARRES1, USP18, RASGRP2, PCMTD2, BLCAP, PCMT1, WIPI2, ZNF177, MX1, MIPEP, SLC31A2, ETFDH, CSRNP3, IFT56, IFNAR2, TUBAL3, TOP2B, SMARCD3, CALCOCO2, TMEM45A, DHX40,
EIF2AK2, SNX16, LRRC37A3, SMARCD2, TXNIP, SEPTIN6, PRR14, TOM1L1, HOXC4, MTF2, C1QTNF3, LRRC49, SETMAR, SLC26A3, SP100, FILIP1L, RIGI, SMIM7, NLRP1, POU3F2, DCAF13, TTC12, PLEKHA1, SNRPD3, RWDD2A,
CD3G, AEBP1, XPO4, TRIM38, CDH10, PIN4, RPLP0, FBXO3, LGR4, MXRA7, VPS33B, SWAP70, WASL, CCNT1, ZNF273, RAB11FIP1, OSBPL8, GNAL, TMEM100, CDK8, EFNA4, LINS1, TMEM50A, TIPRL, HSDL2,
YJU2B, KATNA1, CXADR, STK3, SPAG1, MTMR6, TDRD1, EFHC2, AP4E1, RPGR, PPFIBP1, OSBPL11, CADM4, ADAM22, H2AC25, BRINP3, FRMD4A, IL11RA, ZNF277, POF1B, ZNF652, VAMP5, NECAP2, COL1A2, HHLA2,
ATXN1, CROT, MARK4, GTF2E1, EGLN3, LRCH4, ZNF767P, MKRN1, EYA1, TOR1B, CEP72, ABI3BP, MPPED2, TAF4, OAT, HAGH, BPGM, XPNPEP3, PSME4, PLEKHF1, CRLF3, CACNG1, FAM169A, CT55, PDZD2,
CTSW, ZDHHC14, SAP30, SULT1A2, KIF3A, LYST, GCNT2, OAS3, IFI6, SLC9A2, BBX, H2AC6, RALA, ACAA1, C10orf88, GOLGA2P5

Decreased expression (264):
MSRA, SERPINB10, SPATS2L, CASR, THNSL2, CUBN, ALPL, SLC22A6, SLC6A13, KCMF1, RHOD, COX10, BHMT2, PGLYRP1, SLC5A2, DNAAF8, HSPA1A, POLR3D, PCBP1, TNFRSF17, KAT5, CAPNS1, PRDM1, ADGRA3, CDK14,
TBCB, FLOT1, MMP8, SLC22A11, DENND2D, BPI, PCDHB11, TPBG, CEBPD, SLC13A3, DGCR11, SLAMF7, MUC5AC, KRT5, TRIP6, LGMN, DPP3, NPHS2, WDR77, KRT14, TRPV5, SLC22A8, GSTM5, GDF5, NME8,
OLFML3, LMNA, SEM1, DPYS, PFN1, MYBBP1A, KRT6B, OR1D2, MRPL11, GLYAT, PIGO, CHMP2A, CRYBB3, MLPH, IHH, CTNNA3, TRIM29, NES, BARX1, CAMSAP1, PMF1, STAT6, SSR2, FLII, UBAP2L,
TMEM258, KRT17, KIR2DL1, UBA5, VARS1, GFRA4, HAO2, POGK, NHEJ1, B3GNT4, HOXA4, TMEM176A, SMYD5, SPRR3, CCKBR, PARL, GTF3C2, SERPINH1, CDC42EP2, POU2AF1, SLC22A2, GPR137, AP1M2, SLC12A3, KRT16,
APOL5, BYSL, RNF220, BHMT, MDFIC, VPS52, FIBP, ZFPL1, USF2, XPNPEP2, FBL, RIN1, SIGLEC5, PLEKHJ1, PEX10, RPL35A, PPRC1, AHNAK2, CEACAM8, RND3, PTH1R, TET3, DAZAP1, IL18BP, MTHFR,
MUC1, RNF208, DNAJA4, SPAG7, SNU13, CALML3, EYA3, BABAM2, XBP1, ARHGEF2, AQP7, IBTK, FEZF2, PPAN, ENO1, HNRNPU, MRPS30, HSD17B8, FOLR1, SHBG, TCERG1, DNAH2, TCF25, POU6F1, MC1R,
CACFD1, SPANXD, MPDU1, CNTN2, AOC1, ABLIM3, PTP4A3, NFATC1, ARL2, HSP90AB1, TNN, CUL7, CRISP3, STAT5A, BTN2A3P, SNRNP40, LASP1, FBXW4, NHLH1, PLPP2, PCDHGA9, MTNR1B, POTEKP, EIF4B, DENND6B,
PDE4C, AIM2, NSD2, NPR3, SLC28A1, PRSS1, VRK2, MYL7, GLB1L, ATIC, TRAF1, DCC, DEFA4, ADM2, HMGA2, RAB38, GABBR2, RPL26, HTR5A, TREH, TRAPPC6A, CA14, PPM1G, RPL11, RGR,
CADM3-AS1, TP63, ZNF219, KCNC3, USP2, CTSG, INPP1, KRTAP5-8, SPRR1A, KIF21B, TSR1, SLCO4C1, PHLDB1, GHITM, TFPI, HROB, GPN2, RPS27L, CYFIP1, SHMT2, RCC1L, TP53I3, COTL1, LHX3, CYP4A11,
MYO7A, ZC3H7B, CYP26A1, CSDE1, GAST, GPI, NDUFA10, DNAJC1, ENOSF1, KCTD14, CER1, TOR4A, CES1, ZPR1, BATF, RBM14, ARHGEF16, ACTB, DNASE1L3, HAAO, MATK, SPRR2B, HDAC11, DCPS, TAC3,
PDE7B, TCN1, JCHAIN, POU5F1B, HOXA3, DNASE1L1, GNB1, TFE3, DEFB4A, GBA3, SET, QDPR, RAB17, FANCL
